Pseudomonas Infection C0033817 human GSE923 sample 170
Homo sapiens, Enrichr library Disease Perturbations from GEO

Study: GSE923
Set type: genes differentially expressed in disease samples or models against controls
Resource: http://www.ncbi.nlm.nih.gov/geo/

Up-regulated or higher (361):
AGO2, PCNP, RXYLT1, SMARCE1, TSPAN13, TM9SF3, RPL36AL, SLC38A1, ALDH1A3, HNRNPAB, PKM, SRP14, DENND10, HDAC9, HLA-A, BANF1, HNRNPH1, HNRNPA1L2, EREG, RAN, SELENOW, ARL6IP1, TUBA1C, SLC25A24, TUBA1B,
UBE2N, KIF5B, FA2H, RNF128, CXCL1, CXCL2, LSR, RPL34, SERPINA3, CXCL8, RSL24D1, ATP5PD, DYNLL1, SCP2, ACTR3, NPTN, NFKBIA, NDUFB5, RPL22, RPS9, TMPRSS4, PFN1, UBE2E1, TUBB3, PRMT1,
UBE2S, TM4SF1, SUB1, VBP1, SEC61G, STIP1, PSMA1, ATP13A3, LAMA3, ADRM1, NUCLEOLIN, NACA4P, DDX3X, ACTG1, NME1, CAPNS1, RAB6C, CXADR, PITPNB, EIF1, YWHAZ, SLC6A14, SUMO2, CBX3, PTS,
CRELD2, ACTB, CAB39, TGFA, RPS3, ITM2B, TUBB, SERPINB2, HNRNPA3, APOL1, ABHD3, CANX, CD164, TBCA, CD9, NCK2, VAPA, DHRS9, TRMT112, RPL18AP3, TXNRD1, ASAP2, EEF1G, SRSF2, TMSB10,
FNDC3B, NDUFC2, LGALS3, RPL37, SRSF9, CYP1B1, SPP1, KLF5, EEF1A1, HNRNPA2B1, TSPYL1, TNFRSF12A, C6orf62, JAG1, CAPZA1, ANXA4, DUSP14, SPINT2, MAK16, UBC, HLA-C, CXCL3, SRSF3, CORO1C, RPL28,
KRT17, LYZ, DDX21, CDK1, GAPDH, PGK1, EIF4A1, SEM1, RAP1B, CLDN3, RPLP0P6, FTH1, KRT10, ADAM9, WSB2, CAPZA2, PHB1, TBL1XR1, ALAS1, NPM1, TUBB4B, ODAM, S100A14, PTGES3, TMED2,
RARRES1, CYCS, HPCAL1, SAT1, MORF4L1, MYL12B, TMA7, ARF4, TPM1, DPM1, MYC, RPL9, ODC1, RPS27A, MMP1, PPIB, EIF3M, EIF4B, NPC2, PLS1, CLINT1, CBFB, RAB11A, GPRC5A, LDHB,
HIF1A, RAB5C, SLC12A2, GSTP1, GNG10, NCKAP1, EIF6, RPL3, CXCL5, MAFF, TTC19, DNTTIP2, ANXA7, DDX5, EIF4A2, HNRNPC, AMD1, KRT23, SLC44A4, UQCRB, SLC26A2, NACA, PSME1, LOC100507328, JUP,
PRELID3B, GPX4, RBM39, IGFBP3, CMPK1, SDCBP, LDHA, WDR45B, WWTR1, MAT2B, SFN, RAB21, ALDOA, STRAP, TXNDC9, SOX9, YTHDF2, PFKP, ADORA2B, CMTM6, PLAU, KRT8, HNRNPA1, SDC4, MYL6,
LOC728825, MAT2A, HSPD1, TSPAN3, SELENOT, ICAM1, TMEM165, HSPA8, ATF4, H3-3B, ENO1, GTF2A2, RPL6, APLP2, ANXA1, HDGF, UBE2D3, ISOC1, SLC3A2, RPL11, SPTBN1, RPS25, JAK1, SEC31B, CSTB,
RPS5, HLA-G, FTH1P5, MORF4, ATP5F1B, BCL10, IFNGR2, IL1RAP, EIF5A, MAP1LC3B, CAPN2, CYP1A1, F3, TMBIM6, RAB11FIP1, HHEX, TIPARP, EEF1D, RAB9A, ERBB2, ACTN4, DENR, ATP6V0B, PSMA6, RPS2,
WASHC4, HS3ST1, UGT1A4, RPL13, HNRNPA1P10, PDIA6, NDFIP1, HLA-B, NAP1L1, IMP3, ABCD3, RASA1, TNIP1, NME1-NME2, MAEA, UQCR10, STK39, PPIA, TBC1D15, LGALS4, PLAT, HSP90AB1, NAMPT, C11orf58, AP3S1,
SH3YL1, FXYD3, PPP2CA, EEF1A1P9, CNBP, NEDD8, FAM3C, RPN1, RPL4, SMS, PSMB3, SLC39A6, NDUFB4, MEX3C, CALM2, RACK1, UBD, PSMA3, LAMB3, CCL20, HLA-J, CNOT7, IPO7, F2RL1, ARF6,
EPCAM, COX7A2, SKP1, IER3, CSN3, VDAC1, ILF2, PLAC8, CD59, NMD3, AKAP12, ID1, PCBP1, PMEPA1, NDUFV2, PLEK2, GOLPH3, B2M, BCAP31, POMP, CYBA, CCT2, ARL14, RPL23, CXCL6,
ERH, PDCD10, MMP7, PSMC3, RTN3, XBP1, RPL8, SQSTM1, PLSCR1, SINHCAF, PARK7

Down-regulated or lower (239):
AARS1, ACAT2, ACP6, ADSL, AGR2, AHNAK, AHNAK2, AHSA1, AKR1B10, AKR1C3, ALG5, ANP32B, ANXA11, ANXA2, ANXA2P2, ANXA5, APP, ARID5B, ARL4A, ASNS, ATIC, ATP1B1, ATP1B3, ATP5F1E, ATP5MG,
BAG3, BEX3, BTG1, CA2, CALCB, CAMK2N1, CAMLG, CCN2, CCNB2, CCT3, CCT4, CCT5, CD63, CD81, CDC6, CDH1, CDIPT, CDK4, CLNS1A, COX6A1, COX6B1, COX7B, COX7C, CS, CTSC,
CYC1, DAP, DBI, DDAH1, DDX1, DLST, DTX4, DUSP6, DYNLT1, ECHS1, EEF1A2, EEF1B2, EEF2, EFR3A, EIF3CL, EIF3E, EIF3H, EIF3K, EIF3L, ERP29, ETV5, FAU, FKBP9, FTL, FXYD5,
GABARAP, GLB1, GMNN, GNAS, GNG5, GOLM1, GPRC5B, GRB7, GRN, GSDMB, GSTO1, GTF2IP1, H3P6, HDHD5, HEXB, HMGN2, HSD17B10, HSD17B12, HSP90AA1, HSPA1A, HSPA1B, HSPA5, HSPE1, HUWE1, IARS1,
IDH1, IDI1, INAVA, IQGAP1, IRAK1, ITGA3, JTB, KLK6, KRT18, LCN2, LLGL2, LMO4, LRRFIP1, LTA4H, MAGED1, MAOB, MCM2, MEA1, MLEC, MLH1, MPC2, MRPL3, MRPL33, MSL1, NAE1,
NDUFA3, NDUFAB1, NDUFB2, NDUFB3, NDUFB6, NDUFC1, NEFL, NELFE, NGRN, NOMO2, NOP53, NSA2, PABPC1, PABPC3, PGAM1, PGAP3, PGM1, PLBD1, PLOD3, PLP2, POLR2G, PRDX4, PRKACB, PRR11, PSMA7,
PSMB4, PSMD3, PTDSS1, PTMA, PTMAP5, PTPRK, PTTG1IP, PYGB, RAC1, REPIN1, RGS2, RLIM, RPL10A, RPL12, RPL13AP6, RPL15, RPL19, RPL21, RPL24, RPL27, RPL27A, RPL30, RPL32, RPL36A, RPL38,
RPL39, RPL41, RPL7, RPL7A, RPLP0, RPN2, RPS11, RPS13, RPS15, RPS15A, RPS16, RPS18, RPS19, RPS20, RPS21, RPS23, RPS26, RPS27, RPS28, RPS3A, RPS8, RPSA, RRM2, RTRAF, S100A10,
S100A11, S100A6, S100P, SEC61A1, SEPHS2, SEPTIN9, SET, SF3B2, SLC1A1, SLC25A3, SLC25A6, SLC39A14, SLC3A1, SNHG32, SQLE, SRPRB, STAU1, TFRC, TM4SF4, TMBIM1, TMEM258, TMEM97, TOMM6, TOMM7, TOP2A,
TST, TUFM, UBA52, UBB, UBE2E3, UBL5, UQCRH, UQCRQ, USP11, VAV3, VIM, VOPP1, ZNF638, ZNF721
